Compound: foliosidine
Species: Homo sapiens
Database: DSigDB
Evidence: expression signature from Connectivity Map microarrays

Up in PC3 cells (1):
- LINC00273 (long independently transcribed non-coding RNA 273)
